Organism: Homo sapiens
Source: CM4AI KOLF21J CRISPRi Gene Perturbation Atlas, Harmonizome

Up-regulated genes (240):
ABCA13, ABCB11, ACADL, ACER1, ACVRL1, ADAM9, ADGRA1, ADGRF4, ADH1C, AFG2B, AGL, AGR2, AIP, AKR1C2, APOA2, ARHGAP15, ARHGEF4, ARID2, ART1, ASDURF, ASMT, ASTL, ATG7, ATOX1, ATP2B3,
AVPR1A, AXDND1, C8orf48, C9, CALCA, CCDC150, CCDC152, CCDC154, CCDC34, CCR6, CD33, CD38, CDK20, CEACAM20, CHRDL2, CHRNB3, CIMIP4, CITED1, CLCF1, CLDN14, CNTN3, COMP, COX7A1, CRABP2, CRYGA,
CXCR6, CYP2A6, CYP2C18, CYP2J2, CYS1, DCAF4L1, DDC, DES, DMRT3, DNAAF1, DNAH8, DUSP9, EDN2, ERFL, ERICH6, ERVV-1, F5, FAF1, FAM135B, FAM81B, FCSK, FLVCR2, FOXP3, FSCN3, GAB4,
GALNT5, GLOD5, GMPR2, GNAT3, GNG5B, GP1BA, GPAT2, GPR61, GPRASP2, GPRC5A, GSC, GUCY2F, H2AC1, H2BC1, H4C5, HAGH, HAO2, HAPLN3, HMGB4, IFNK, IL17REL, IL18R1, INKA2, ISCU, IZUMO1,
KAZALD1, KCNE4, KCNH3, KCNN4, KLHL6, LRRC25, LTA, LY96, LYL1, LYPD1, MAK16, MARCOL, MC5R, MCHR2, ME1, METTL21C, MEX3B, MFAP5, MICOS10, MISP3, MS4A15, MYL10, NAA11, NANOS2, NELFA,
NGEF, NIM1K, NLRP14, NLRP3, NME4, NPFF, NRP2, NSDHL, NT5C1B, NTRK2, NYAP2, OASL, OIT3, OR4D1, OR56A4, OR5AR1, P2RY13, PATE2, PCDHAC2, PCDHB12, PCDHGB4, PEG10, PGAM4, PGBD4, PIGZ,
PIK3C3, PKP1, PLCD4, POPDC2, PPIA, PPM1G, PPP1R9A, PRM1, PRR19, PTGDR2, PTH, PTH2, PTPN22, RAB11FIP3, RAD17, RAE1, RAG2, RASGRP3, RASSF10, RBM45, RFTN2, RGS8, RIMBP2, RLBP1, ROBO4,
ROM1, RPL39, RPS21, RSL1D1, SDHAF3, SEMA6C, SEPTIN14, SERPINB3, SFTPB, SIGLEC15, SIL1, SIX2, SLA, SLC38A8, SLC5A8, SLC6A12, SLC9A2, SMIM24, SMPD3, SNX20, SORCS2, SOX30, SP9, SPACDR, SPATA31G1,
SPRED3, SPRR2F, SRA1, ST6GALNAC2, STARD6, SYCP2, TAF7L, TAS1R1, TAS2R46, TAX1BP3, TDRD9, TEX38, TGM4, TIGD6, TLCD3A, TLR3, TMEM45B, TNPO2, TNR, TPD52L1, TRAM1L1, TRIM72, TTL, TUBA3D, UBA52,
UQCRQ, VCX, VIT, VLDLR, VSIG10L2, WDR62, WLS, WNT16, YIPF7, ZBTB20, ZC2HC1B, ZC3H11C, ZC3H11D, ZIC2, ZNF91

Silenced gene: MANEA
